# Etoposide-188 mg/kg in Corn Oil-Rat-Liver-5d

Organism: Rattus norvegicus
Source: Enrichr library DrugMatrix
Set type: genes differentially expressed in rat or human cells and tissues after a compound
Resource: https://ntp.niehs.nih.gov/drugmatrix/

Up-regulated or higher (304):
St3gal6, Sult1e1, Kat2b, Bola1, Inmt, Orm1, Mvd, Xylb, Idi1, Copz1, Babam2, Sar1b, Ndufb11, Spcs3, Npm1, Sqle, Copb2, Cyp2a2, Ahcy, Gne, Rps15, Ttc1, Psmd3, Pef1, Selenbp1,
Pcolce, Sub1, Sec11a, Gsta3, Ndufa5, Serpina3n, Cops4, Dnajc3, Use1, Cisd1, Rab11a, Scp2, F10, Igfbp2, Sc5d, C4bpa, Trappc6a, Acadvl, Pbld1, Ca5a, Arpin, Slc4a4, Cyp17a1, Apoa5, Wbp2,
Plg, Phpt1, Urah, Ipo7, Rpl12, Mrpl16, Tspan12, Abhd14b, Atp6v1c1, Lamp1, Rnls, Serpina10, Actl6a, Hspe1, LOC679725, Tm4sf4, Lcat, Tyrobp, F5, Txnip, Msmo1, Adi1, Fdft1, HSD3B, Iah1,
Churc1, Itih4, Pop7, Nit2, Apoa1, Vdac2, Lmbrd1, Lss, Rnf139, Uxt, Cd63, Vps25, Mvk, Azgp1, Cp, Fbxo9, C18h18orf32, Eif4a1, Hspb8, Serbp1, Tcp1, Hcfc1r1, Mbl1, Gc, Ccdc126,
Tars1, Upb1, Nqo1, Arl1, Pccb, Ftcd, Erlin1, Aacs, Bet1, Ndufs7, Farsb, Dcn, Psmd4, Hadhb, Ssna1, Dcxr, Tram1, Tmem223, Rbp1, Psmb7, Hprt1, Pmvk, Fgb, Serf2, Slc27a2,
Tmem256, Parl, Adipor2, Cpn1, Mgmt, Ncln, Polr2i, Mrps7, Atp5f1d, Dhrs1, Fcf1, H1f0, Psme1, Mrps23, Pfdn1, Pip4p1, Hp, Hspa8, Proc, C5h1orf210, Naxe, Cyb5a, Clu, Atp6v1h, Akr1d1,
Mat2b, Micos10, Ebp, Uox, Prdx4, Ccs, Nrbp2, Psma6, Atp5mc3, Pemt, Tfam, Vps29, Hexa, Acsl4, Cnpy3, Apoc1, Abhd2, Cpt1a, Slc6a13, Slc22a1, Pdia5, Pla1a, Lsr, Aldh3a2, Stbd1,
Msrb1, Cdh1, Cd302, Psmd12, Pdia4, Dclre1a, Tmem176a, Usp5, Lrp11, Puf60, Nipsnap1, Stat3, Lias, Psmb3, Manba, Glyatl2, Jam2, Vtn, Asgr2, Adprs, Yrdc, Rraga, Tprg1l, Anpep, Serpina11,
Phb2, Tmt1a, Mpc1, Sephs2, Nfe2l2, Lrp1, Cpb2, Tmem126a, Rps10, Dram2, Hacl1, Col18a1, Hsd17b6, Timm23, Mrps24, Dmgdh, LOC120101643, Aadac, Rab17, Psmd13, Apcs, Ctsf, Lbp, Prxl2b, Nit1,
Fabp7, Gadd45a, Lamtor2, Cept1, Cyp3a23-3a1, Lurap1l, Agxt2, Hsd17b7, Mat1a, Selenop, Rnd2, Mrpl17, Psmc2, Rps6, Dnajb9, Comt, RGD1565889, Psma5, Gnmt, Rdh11, Tarbp2, Gda, Eif2s1, HIST1H4B, Ubl4a,
Fmo5, Alcam, Tmem50a, Ndufb8, Trir, Nsdhl, Grpel1, C13h1orf115, Cox14, Npc2, Gemin6, Psmd6, Alb, Decr1, Mtarc2, Cdo1, Cyp3a18, Prkd3, Fam98a, Eif3g, Stap2, Baat, Cxcl1, Sec22b, Serping1,
Gadd45gip1, C5h1orf50, Zfand6, Slc2a2, Mpnd, Selenow, C4bpb, Pold4, Selenof, Klkb1, Echdc2, Nupr1, Tbca, Rab29, Tmem14c, Clk4, Wfdc2, Cstb, Fmo1, Acss2, Hpn, Mrps25, Apoa2, Serpind1, Cyp2e1,
Cox19, Cfi, Psma4, Timm10

Down-regulated or lower (296):
Aadat Abcb11 Acaa1b Acaa2 Acadl Acadm Acads Acat1 Acox1 Acsl1 Adh1c Adhfe1 Adora3 Adtrp Auh Agt Akr1a1 Akr1c14 Akr7a3 Alad Alas2 Aldh6a1 Amfr Ang Anxa1
Apoe As3mt Asgr1 Asic3 Atp5f1a Atp5f1c Atp5mf Avpr1a Bach1 Bkgd C3 C9 Ca3 Calm2 Canx Cavin3 Ccl6 Cd74 Cdip1 Ces1c Cfap20 Cfl1 Chchd3 Chpt1 Cib2
Clpx Clta Cltc Cox5a Cox7b Crem Crot Csad Csrp1 Ctsc Cxcl9 Cycs Cyp1a2 Cyp2c11 Cyp2c22 Cyp2c6 Cyp2f4 Cyp4f6 Cyp7a1 Ddc Dgat2 Dhtkd1 Dio1 Dpys Dstn
Dynlt3 Ece1 Eci3 Eef1g Eef2 Ehhadh Ei24 Enpep Enpp3 Ephx1 Esd Etfb Faap24 Fabp1 Fads2 Fam162a Fbp1 Fbxw5 Fetub Flna Fmo3 Fth1 G0s2 G6pc1 Gabarap
Gamt Gbe1 Gckr Gclc Gclm Ghdc Gjb1 Gk Glod5 Glul Gnpnat1 Gsta2 Gstm1 Gstt3 Hadh Hao2 Hibadh Hmga2 Hmgb1 Hmgb2 Hrg Hsbp1 Hsd17b10 Hsd17b2 Hspa5
Ibsp Icam1 Id2 Inhbe Insig2 Isca2 Itih3 Kank1 Katnbl1 Kcna2 Kdelr1 Kdelr2 Khk Pnp Kmo Ldha Ldhal1 Lipc LOC100125365 LOC120102456 LOC366772 Lypla1 Lyz2 Macrod1 Man1a1
Maob Map2k5 Mdh2 Me1 Memo1 Mgat3 Mgat4b Mgst1 Mif Mlycd Mrps5 Mxd4 Myh9 Napa Ndfip1 Ndufa3 Ndufb7 Ndufs2 Ndufv2 Nipsnap3a Nlgn2 Nme2 Nomo1 Notch2 Nptxr
Nrep Nudt4 Oas1k Os9 Osgin1 Otc Pabir1 Pacc1 Pah Park7 Pcbp1 Pck1 Pdia3 Pebp1 Pecr Perp Pgam1 Pgap6 Pgk1 Pgrmc1 Pklr Plac8 Pon1 Pon2 Popdc2
Ppa1 Ppp1r3c Prdx1 Prdx2 Prg2 Prph Psmb4 Psmc1 Pts Pxmp2 Pyroxd2 Rab5if Rack1 Rad23b Ran Rarres2 Rbbp7 Rbm8a Reep6 Retsat RGD1561181 RGD1564906 Rida Rnase4 Rnf10
Rnf130 Rpl10 Rpl10a Rpl29 Rpl32 Rpl35a Rpl39 Rps11 Rps17 Rps3a Rps5 Rps8 Rpsa RT1-Da Sdc2 Sdf2l1 Sdhd Secisbp2l Serpina3c Serpina3m Shmt2 Slc10a1 Slc25a20 Slc38a2 Slc39a8
Slpi Smad5 Smpdl3a Sod1 Son Sparc Srd5a1 Srsf11 Stac3 Stard10 Stmn1 Suclg1 Sult1a1 Sult2a1 Sumo3 Swi5 Sypl1 Tacr1 Tagln2 Tgoln2 Tm9sf2 Tmcc2 Tmed2 Tmed9 Tmem150a
Tpt1 Tsc22d1 Tsku Tubb4b Txn1 Ubl3 Ugp2 Ugt2b15 Uqcrc2 Uqcrh Urod Usp18 Vdac3 Vkorc1 Vmp1 Vps51 Xpo7 Ybx1 Ybx3 Zc3h15-ps3 Zfp36l1
